Organism: Homo sapiens
Source: Enrichr library RNAseq Automatic GEO Signatures Human
Set type: genes differentially expressed between conditions of a GEO RNA-seq study

Up-regulated or higher (250):
ABCC1, ABCG4, ACKR2, ACP5, ACP7, ACTB, ADAM23, ADAP2, AGAP2, AK1, AKR1B10, ANGPTL4, ASF1B, ATOX1, ATP13A1, ATP5F1D, ATP6V0C, ATP6V0D1, BAX, BIRC5, C12orf75, CARHSP1, CCDC124, CCL18, CCM2,
CCNB1, CCNB2, CDC20, CDC25B, CDC45, CDC6, CDCA5, CDH26, CDH3, CDK2AP2, CDK5R1, CFL1, CHAC1, CHI3L2, CIB2, CKMT1A, CKMT1B, CLEC7A, CNFN, CNN2, COPS6, COTL1, CPLX3, CSTB, CTB-159G17.4,
CTC-518B2.8, CTSB, CTSC, DEFB4A, DNAJC7, DSC2, DSG3, DYNC2I2, EHF, EIF1AXP1, EIF4EBP1, ENO1, EPGN, EPHX3, F12, FBLIM1, FBXW5, FKBP1A, FLOT2, FOXE1, FUT3, FXYD5, GALNT6, GAPDH, GATB,
GBA1, GDPD3, GFUS, GINS3, GJB2, GOT2, GPR15LG, GPR68, GPRIN1, GPX2, GYS1, H1-1, H2AC12, H2AC14, H2AC16, H2AC4, H2AC7, H2AX, H2BC10, H2BC11, H2BC12, H2BC12L, H2BC14, H2BC15, H2BC17,
H2BC3, H2BC7, H2BC8, H2BC9, H3C1, H3C10, H3C11, H3C12, H3C14, H3C15, H3C3, H3C8, H4C11, H4C2, H4C9, HDAC1, HEPHL1, HM13, HMOX2, HNRNPA2B1, HNRNPM, HRH2, IL36G, IL4R, INA,
IRAK2, KIF2C, KPNA2, KRT14, KRT16, KRT5, KRT6C, LCE3A, LCE3D, LCE3E, LCN2, LRRC20, LRRC59, LURAP1L, LYNX1, MACROH2A1, MAPK3, MATK, MDFI, MELK, MSN, MXD1, MYBL2, NELL2, NETO2,
NLRX1, NOD2, NPM3, NUGGC, OASL, PAF1, PAFAH1B3, PCSK9, PDZK1IP1, PFN1, PGF, PI3, PKM, PLBD1, PNP, POLR2L, PPARD, PPIF, PPP1R3C, PPP4R1, PROB1, PRSS22, PRSS27, PRSS3, PRSS53,
PRXL2B, PSMB10, PSME2, PYGL, QDPR, QSOX1, RAB31, RAB7A, RABGGTA, RGS20, RHOG, RP11-61L23.2, RPL26L1, RPL28, RPS6KA4, RRM2, S100A11, S100A12, S100A2, S100A7A, S100A8, S100A9, SBNO2, SEC61A1, SERPINA1,
SERPINB3, SERPINB4, SF3B4, SH3BGRL3, SHB, SIAE, SLC35A4, SLC35D4, SLC38A5, SORCS2, SPRR1A, SPRR1B, SPRR2A, SPRR2B, SPRR2D, SRM, ST14, STAT3, STRA13, TACC3, TAPBP, TCN1, TENM2, TGM1, TGM6,
TIGAR, TK1, TMEM256-PLSCR3, TMEM45B, TMPRSS4, TNFRSF21, TNIP1, TPBG, TPI1, TRAPPC1, TREX2, TTC39A, TXNDC17, UBA1, UBE2F, UGT1A7, UHRF1, UNC13D, VKORC1, VSNL1, VWA1, WNT5A, YIF1B, ZBED2, ZC3H12A

Down-regulated or lower (250):
AGO3, TMEM237, ZC3H6, ZNF606, PGAP1, LONRF1, SORBS1, PELI2, ZNF829, SUSD2, IL34, HS3ST6, RP11-255H23.2, CLDN16, GJB4, SOX6, ZNF273, AGFG2, PTPN21, BRD10, CRBN, ZNF682, ZNF675, RNF180, ZNF850,
IL20RA, NMNAT3, DTWD1, ZNF571, MEGF6, ZNF432, TTC3P1, CHP2, CCND1, ZNF135, PLEKHA5, RRAGB, ACVR2A, KANSL1L, ZNF615, ABHD12B, N4BP2L2, PAIP2B, ACADL, AMY2B, KIF21A, DENND11, ZBTB37, XPC, JADE1,
GAN, ZNF528, NAA16, KRT15, ANKRD33B, SLITRK6, ZNF570, F3, RAI14, ZNF549, SCCPDH, ZNF766, MYSM1, SYNE1, IGFL2, USP54, NPHP3, NPY5R, GPRASP1, PDE4DIP, ZNF91, FAM234B, ASAP2, FHL1, ARHGEF28,
INSYN1, GPLD1, CEP68, RAB3B, ZNF44, ZNF461, ARHGAP12, MYH14, SLC25A36, N4BP2L1, ZNF717, ZNF844, CTSF, CLDN23, ZNF736, C2CD2, ZNF204P, PHF3, ZNF529, ZNF25, BCL2, ZNF566, BBS2, FAM13C, APBA1,
VGLL3, CA13, SERPINA12, SRGAP2, ABCA5, POFUT3, CMAHP, CHD6, SETDB2, SMAD4, MAGI1, ZNF573, SLC22A15, CREBZF, ZNF84, ZNF397, GDF7, ZNF383, DLG2, TCTN1, TRPC1, TXNIP, ZSCAN18, KRT77, ZNF93,
ANK3, ZNF347, RP11-568K15.1, ZNF33A, BTC, ZNF439, ZNF280D, TTC21B, WNT2B, ZNF585A, NRG4, COQ8A, BCAR3, SLC8A1, ZNF782, LRIG3, MOSPD2, ZNF420, RORC, ZNF486, NPY1R, BOC, CCSAP, RHOBTB3, ZNF568,
CCDC146, SYDE2, NDUFAF5, PTAR1, AHCYL2, MOSMO, RUFY3, TRPV6, ZNF112, TFDP2, CLN5, ADCY2, ZNF224, MTERF1, EPN2, SRGAP2C, C14orf132, ZNF134, ZFP30, CDON, MTR, RP11-437B10.1, CEP126, IL37, ZNF836,
RETREG1, EDA, AGO4, ZNF699, RBM12B, ZNF721, SH3KBP1, ZNF510, CREBRF, ZNF14, AP4S1, RP11-701H24.9, ID4, SYTL2, SNTB1, GCSAM, H6PD, ZNF253, CLEC2A, SHPRH, PRKAB2, COL21A1, SCEL, PHYHIP, CACNA2D1,
ZNF260, DIPK2A, SVIP, PIK3C2G, C3orf52, ZNF493, SECISBP2, AQP9, ZFP28, OTUD3, RALGAPA1, MINDY2, ZNF138, LCORL, ZNF677, BCLAF3, USP31, CENPC, ZNF550, ZNF107, SGK3, EDIL3, ZNF345, ZKSCAN8, BMP2,
PRKCB, TUT4, ZNF90, CDR2, CLDN1, ZNF793, ZNF417, TMEM161B, ZNF274, ZNF704, ZDHHC9, HSD11B1, MLH3, ZNF790, C5orf46, ZNF542P, ZNF181, PLXNA2, SWT1, ZNF525, ZFP14, ZNF626, CYP2J2, SPATA6, RGMB

Gene set: Atopic Dermatitis Psoriasis Cohort GSE121212 1
Study: GSE121212
